K562 AURORA A INHIBITOR I 10UM 24H
Homo sapiens, Enrichr library Sciplex Drug Perturbation Signatures 2025

Set type: genes differentially expressed after treatment with a drug or compound
Resource: https://jaspar.elixir.no/

Up-regulated or higher (500):
NUSAP1, MND1, GDF11, ZNF431, WDR43, BICD1, KLHDC10, SENP6, GOLM2, DARS2, PHF20, PTPN12, ABL1, FAF1, MECP2, ELF2, CCDC6, E2F3, POM121C, DHX30, HECTD1, CASS4, CHCHD2, NAPEPLD, RPL35A,
FANCC, ANKRD36C, KIAA0319L, CD36, LTBP1, ACTG1, KIF13A, USP25, MARK3, SPATS2, MICAL3, UBAC2, UBR4, CEP350, DGCR2, USP14, MKLN1, LRRC4B, PSMD2, SS18, NAA50, DCAF7, UPF3A, NIPAL3, NCOA1,
PDXDC1, PRIM2, SMG7, OARD1, STON2, SLC12A2, DIP2B, TANGO6, ABCC4, GDNF, USP45, APLP2, POLR3A, RAD51B, PLIN3, PHKB, ATAD2, ADD1, ISG20L2, CALN1, ZBTB20, PPIA, MFSD11, BRAF, TUBGCP5,
NMNAT1, SMYD4, RBMX, ERO1B, EFTUD2, MCM8, CTSB, PAXIP1, NUCB1, DDOST, RRP1B, ATP6V1H, CLTC, DENND4A, ORAI2, NCLN, SPG11, CHKA, ZNF782, TTBK2, BABAM2, DYM, GRB2, CCNB1, SRPK2,
ZFR, NUFIP2, COG5, TRAP1, KMT2D, UVRAG, RHCE, GTPBP10, ISYNA1, GPR107, COPB2, ANXA11, GNAS, PLD3, STAT3, SFTPA2, EIF4G2, SLC35A4, ZNRF3, DIDO1, FAM222B, TAOK3, DIAPH1, YWHAE, NOL10,
CD151, NEMF, FOXRED1, NKTR, WDR33, SLC39A7, PPP2R5A, PHTF1, RPAP2, CAPN5, CYB5B, CDC25A, SORT1, DROSHA, TESC, DLGAP4, HSP90AB1, ZCCHC7, NGLY1, SLC35E3, GSE1, TNKS, EYA3, UBR3, LASP1,
SPIDR, SFXN1, SLC25A13, CNST, SNAP29, VPS4A, WWC2, KDELR2, SLC25A21, KEL, GTF2H3, NRDC, EIF3H, FNBP4, CCM2, FXYD5, OPA3, PIK3CB, TMEM62, MBTD1, MTA3, USP1, PCCA, PEX14, YARS1,
TNFRSF1B, UBE2E1, TAC4, P2RX1, OGDH, CSNK1A1, CARS1, G3BP2, ADAM10, XPO6, MYCBP2, KIF5B, RPL31, GTF2I, TANGO2, CBL, NFATC3, KAT2B, LAPTM5, FAM184A, SECISBP2L, ANLN, LMBR1, XKR3, LAPTM4B,
SH2B3, DTL, KIAA0232, AFDN, MFGE8, NUP54, PPIP5K2, TTC3, RPTOR, PTPN11, TOP2A, HAUS2, RAB5A, MED13L, RNF19A, L2HGDH, MOB1B, RTF1, RSF1, PARD3B, TAF15, ARHGAP11B, SRPK1, PSMD1, PRKN,
SMARCC1, SFMBT2, RAPGEF1, SYVN1, IGF2BP3, RPL11, TRIM33, TACC3, DDX50, EXOC6, EP300, NPRL3, AFG2A, ACACA, GPATCH8, LARP4B, TAF12, KNL1, ATAD5, WDHD1, OTUD7B, PHYKPL, PABPC1, RFWD3, EYS,
PDE11A, NNT, CCNY, RORA, CDC45, SLCO2B1, UBR1, SMC6, UNC13D, NAE1, ADCY8, EXT2, MIMS1, TAF2, NT5C3A, CLASP2, CAB39, NCAPG2, LRRFIP2, MAPKAP1, COG7, HIPK2, GNAQ, STIM2, SRSF10,
VPS53, STARD7, POLE, POLR2L, DHRS7B, ST3GAL3, PCYOX1, DPP9, SLC23A1, SERPINA2, RASSF3, PDIA3, EEF2K, NFAT5, LNPEP, TAX1BP1, TP53BP2, MAST2, XRRA1, RPS6KB1, ICE2, PIK3C2A, FNDC3B, BCR, LRP12,
GNGT1, SH3KBP1, RNF4, PIGU, ABHD2, DLG5, CD59, ESRRB, SATB2, PTPN1, RPS21, RBBP8, GATA2, BRCA1, SCARB1, NCOA6, AMMECR1, AGO1, PCM1, TBC1D5, NVL, ALG8, SLC25A37, PRKCB, DDX46,
KMT2E, LTAP1, TRMT1L, MRPL30, SNRPB, CLNS1A, ROCK2, EPB41L2, RHOBTB3, NEK7, MACROD2, ATP11B, TMEM161A, RTN3, ZC3H18, NAALADL2, MEF2C, NUP214, SYNJ2, EIF3B, ANK1, SPPL2A, RNASE1, COPA, ZNF83,
RC3H1, SEC16A, KLHL18, RANGAP1, SHLD1, RAD18, MBNL1, GNA12, LRPPRC, METAP2, RBM28, SNTA1, RPL14, PPARGC1B, ABCC1, UBE4B, BIRC6, CCDC186, RBFOX2, IQGAP1, CHCHD3, BMPR2, LYN, ST6GAL1, MGAT5,
LRP10, RICTOR, HMBOX1, HNRNPC, TGFB1, MYO1D, ADGRV1, SLC3A2, UQCRH, SUPT6H, BRINP3, POLG2, ATP5F1A, RCSD1, LIMS1, NEK1, APBA2, ZNF562, CDC42BPA, NRXN2, SLC30A8, ADGRE2, PRRC2C, DEPDC5, SLC25A25,
CDKAL1, PLEC, CDC42SE2, SACK1A, CCDC138, ARHGAP6, PCBD2, TTC7A, FARS2, ZMYND8, CPPED1, KIF18A, EIF4G3, BTAF1, NUP133, DNM1, SDCCAG8, RYBP, PHIP, CAP1, TBCK, DOCK7, GATAD2A, ERGIC1, FAM234A,
SCAND3, RAB10, SLC30A9, ITPR1, KIAA1586, SMURF1, DLGAP3, ITGA2B, MACROH2A1, TBC1D32, EIF2B3, LRCH1, N4BP2L2, MAP4K3, CENPF, VPS45, TXNIP, MRPL20, GRIN2D, MUSK, LARGE1, MYO19, ZNF609, MDN1, TSPAN5,
AGAP1, IQGAP2, HERC4, PURA, TRPM7, FBXW11, MARK2, TRUB2, KTN1, KPNA6, KIF18B, ARFGEF1, MICU1, SPC25, ASCC3, GLG1, EXOC3L2, UBE2V2, PYDC1, PDS5A, HM13, PRR11, OGA, GIPR, AVL9,
UBE4A, NUP205, RAB2A, YTHDC1, LARP4, UBP1, CENPE, SNX5, UBE3C, SRGN, PLOD1, ARHGDIA, NF1, ARHGAP35, VPS13B, FBH1, ALDH16A1, CSTB, TMEM135, CBX5, VDAC2, KPNA4, CAPZB, PEAK1, NAV1

Down-regulated or lower (500):
ABCF1, ACAP2, ACTR3, ACVR1, ADAMTS6, ADGRB3, AFF1, AGPAT4, AGPAT5, AK1, AKAP11, AKAP9, ANKRD12, ANXA1, AP3D1, ARHGAP15, ARID4B, ARL15, ASAP1, ASF1B, ASPH, ATF7IP2, ATG10, ATOSA, ATP1B3,
ATP5F1B, ATP5F1D, ATP6V0D1, ATXN2, ATXN2L, AUH, AZIN1, B3GALNT2, BACH2, BICRAL, BIN3, BLTP3A, BMAL2, BMP1, BPTF, BSDC1, BTBD1, BTF3L4, BTNL9, CAPRIN1, CASK, CBFA2T2, CCDC57, CCT5, CD44,
CD53, CDC25C, CDC7, CDK13, CDK8, CELF1, CEP170, CEP57, CFAP20DC, CFDP1, CHCHD6, CHPT1, CKAP5, CLIC1, CLIP1, CLIP2, CMIP, CMTM4, CNKSR3, CNOT10, COG4, COMMD10, COP1, CORO1C, COX6B1,
CPEB1, CPSF6, CREM, CRKL, CRLF3, CTBP2, CTDSPL2, CTNND1, DAXX, DCAKD, DCBLD2, DCHS2, DCP1A, DCP2, DEAF1, DFFA, DGKH, DIP2A, DNA2, DNAJC1, DNAJC3, DNAJC5, DNAJC6, DNM2, DPH6,
DRC8, DSCAM, DYNC1LI2, EDARADD, EDF1, EEF1D, EGR1, EIF4G1, EIF5AL1, ELOF1, ELOVL5, ELP2, ENO1, ENSA, EPB41, EPHB6, ERBIN, ETV1, ETV6, EVL, EXO1, F2RL3, FAF2, FAM135A, FAM13A,
FAM168B, FAM178B, FANCA, FANCL, FBXL20, FBXO11, FBXO17, FBXO5, FBXO9, FBXW7, FCHO2, FDPS, FER, FGF13, FIRRM, FN1, FTL, FTO, FYRD1, GALK2, GALNT5, GAPDH, GAPVD1, GART, GFM1,
GFPT1, GLYR1, GNPDA1, GOLGA2, GOLGA4, GOLPH3, GOLPH3L, GON4L, GPBP1, GRB10, GSK3B, GTF2IRD1, GYS1, H4C8, HBG2, HDAC8, HDGF, HELZ, HID1, HIVEP1, HMGA1, HMGCR, HMGCS1, HNRNPA2B1, HNRNPD,
HNRNPLL, HNRNPR, HNRNPU, HP1BP3, HS3ST3A1, HSP90AA1, HSPA9, HSPB1, IGF2BP1, IGF2BP2, IPO5, IQCB1, ITCH, ITFG1, ITSN2, JADE1, JAK2, JARID2, JUND, KANSL1, KATNBL1, KAZN, KDM2A, KDM3B, KDM4B,
KDM6A, KHDC4, KIF20B, KLHL22, KLHL24, KMT2A, KPNB1, KRT18, KRT19, LARS1, LBR, LDHA, LDLR, LIN28B, LIN9, LLGL2, LOC112694756, LONP1, LONP2, LPIN1, LRRC8B, LYRM7, MACC1, MAML2, MAN1A1,
MAP3K20, MAP4, MCCC1, MCU, MDC1, METAP1D, MIB1, MINDY2, MKI67, MMAB, MON2, MORF4L2, MPHOSPH9, MPZ, MRPS18B, MRPS34, MSL2, MTCL1, MTCL2, MXI1, MYB, MYO16, NBAS, NBEAL1, NCKAP1,
NCOA4, NCOR1, NDUFAF6, NEBL, NIBAN1, NIPBL, NMU, NPC1, NPHP4, NPM1, NR3C1, NUP153, OLA1, OXSR1, P4HA1, PA2G4, PAPOLA, PARD3, PARVB, PBRM1, PCDH9, PCMT1, PCNX4, PDLIM5, PDPK1,
PDSS1, PDSS2, PELI1, PGK1, PHC3, PIBF1, PICALM, PKN2, PLAGL1, PMEPA1, PNPT1, POFUT3, POFUT4, POLR3G, POU6F2, PPARD, PPM1F, PPM1H, PPP1R12A, PPP2R5C, PPP2R5E, PRAME, PRCC, PRELID2, PRKAR2A,
PRKCA, PRKCI, PRP4K, PRPF31, PSMA1, PTBP2, PTK2B, PTPN7, PUM2, QRICH1, QSER1, RAB11FIP1, RAB1A, RAB31, RAB6A, RABEP2, RACK1, RAD21, RAI14, RANBP1, RANBP2, RAPGEF2, RBM10, RBM15, RBM26,
RBM6, RBPJ, RCC2, REPS1, REV3L, REXO1, RHAG, RHBDD1, RHOA, RIOK3, RMND1, RNF10, RNF145, RNF216, RPL12, RPL22, RPL27, RPL27A, RPL30, RPL35, RPL7, RPL7L1, RPLP0, RPN2, RPS11,
RPS15, RPS18, RPS19, RPS2, RPS20, RPS28, RPS3, RPS5, RPS7, RSRC1, RTN4, SAFB, SAMD4A, SBNO1, SCAF8, SCAI, SCD, SCN9A, SDC3, SEC14L1, SEL1L, SEMA3A, SEMA4B, SEPTIN9, SERPINB9,
SF3A3, SGO1, SLC25A1, SLC25A17, SLC25A2, SLC25A5, SLC38A1, SLC39A6, SLC6A8, SMARCA4, SMC4, SMC5, SMCHD1, SMYD3, SNX3, SON, SOX5, SPART, SPRED2, SPTA1, SPTBN1, SQLE, SREBF2, SRFBP1, SRMS,
SRP72, SRRM1, SSBP1, STAG2, STK11, STK24, STK40, STRBP, STRN3, STX5, STXBP5, SUCLG2, TAB2, TAGLN2, TANC2, TAPBP, TBL1X, TBL1XR1, TBPL1, TCP1, TET1, TGFBR3, TIMELESS, TIMM23, TIMP1,
TJP1, TKT, TM9SF3, TMCC1, TMEM161B, TMEM165, TMEM181, TMEM245, TMEM39A, TMEM41B, TNIK, TNPO2, TNRC18, TNRC6B, TOMM40, TOP2B, TPI1, TRA2A, TRAM1, TRAPPC10, TRAPPC8, TRAPPC9, TRIM44, TRIP11, TRNAU1AP,
TSC22D2, TTC17, TTC28, TTI1, TUBA1B, TUBB, TXNL4A, UBA2, UBAC1, UBE2H, UBE2R2, UBE2Z, UBE3A, UBR5, UGDH, UPF2, URI1, USP15, USP3, USP47, USP7, UTP4, VARS1, VKORC1L1, VOPP1,
VPS13D, VPS36, VPS8, VRK1, WASF2, WDTC1, WSB1, XPO1, XRCC4, XRCC5, YTHDF2, YWHAG, YWHAQ, YWHAZ, ZDHHC14, ZFAND3, ZKSCAN1, ZNF124, ZNF207, ZNF236, ZNF292, ZNF318, ZNF496, ZNF706, ZNF721
